# ACTR1A

Organism: Homo sapiens
Source: Enrichr library LINCS L1000 CRISPR KO Consensus Sigs
Set type: genes differentially expressed after knockdown, knockout, mutation or overexpression of the named gene
Resource: https://maayanlab.cloud/sigcom-lincs/#/Download

Up-regulated or higher (239):
ABHD4, ACP1, ACTN1, AHSP, AIM2, AKAP12, ALDH1A1, ALDH8A1, AMDHD2, ANGPTL4, ANXA11, ANXA3, APOL1, ARF3, ARG2, ARHGEF3, ARL6IP5, ASNS, ATF7IP, ATP6V0C, ATP6V0E1, BAG3, BASP1, BAX, BAZ2B,
BCL6, BMP7, BST2, BTG2, CA12, CAP2, CAPG, CCL20, CCNL1, CCR2, CD55, CD9, CDKN1A, CHST11, CITED2, CLDN7, CNPY2, COL9A2, CRISP3, CRYAB, CSGALNACT1, CTSB, CTSH, CTTN, CUX1,
CYBA, DDIT3, DEPTOR, DHRS2, DLST, DMTF1, DNAJB2, DUSP4, EIF2AK3, EMC3, ERBB4, ERP29, F5, FCN1, FHIT, FHL2, FIS1, FNDC3B, FOLR1, FOSL2, G6PD, GALE, GALNT14, GALNT3, GAS7,
GFPT1, GLRX, GNAS, GPNMB, GPRC5A, GPSM3, GPX3, GYPC, HACD1, HBD, HDDC2, HECA, HMOX1, HSPA1A, HSPB1, HSPB8, HTATIP2, IFI16, IL6ST, INPP1, INPP4B, INPPL1, IPO13, ITGA3, JAK1,
KLHL24, KLK11, KPNA4, KRT18, KRT19, KRT7, KYNU, LAT2, LCN2, LILRA2, LRP10, LTBR, LTF, LY96, MAGEA6, MAL, MALT1, MAP3K7CL, MAPKAPK2, MBOAT7, MICB, MLXIP, MMP7, MRPL33, MS4A3,
MT1F, MT1G, MVP, MYOF, NAGK, NEU1, NISCH, NOX4, NPC2, NRCAM, NUPR1, ORAI3, ORMDL2, OSBPL9, P4HA2, PAM, PARD3, PARL, PBXIP1, PDAP1, PDE8B, PDXK, PFKP, PITX1, PKD2,
PLAAT1, PLAAT4, PLBD1, PLCB1, PLOD2, PMAIP1, POLD4, PPP1R15A, PSAP, PSCA, PSMB8, PSMB9, PTPRM, QPCT, RAB5C, RAB5IF, RAD23B, RASGRP1, RBKS, RBM47, RETREG1, RFTN1, RHCG, RNF167, RNF7,
RSRC2, S100A11, S100A12, S100A4, S100A8, S100P, SEC13, SERPINA3, SERPINB2, SFRP1, SH3TC1, SLC14A1, SLC19A2, SLC25A36, SLC2A5, SLC31A2, SLC38A1, SLC6A14, SLPI, SOD2, SOX4, SPOCK1, STAT1, STC1, STIMATE,
STXBP2, TACSTD2, TAF10, TAP1, TARBP1, TENT5A, TESC, TFPI2, TGFA, TGM2, TIPARP, TMEM243, TMPRSS11E, TNFAIP2, TNFAIP3, TNFRSF10B, TNFRSF12A, TNFSF10, TNFSF13, TNNC1, TPD52L1, TPM4, TRIB3, TRIM22, TUG1,
UBE2E1, UBE2L6, UCP2, USP3, VAMP5, VAMP8, VCAN, VGLL4, WIPI1, YBX3, YPEL5, ZBED2, ZHX2, ZNF91

Down-regulated or lower (243):
A2M, ACAA2, ACSL5, ADARB1, ADAT1, ADGRF5, ADH1C, ADH5, ADIRF, ADO, AGPAT5, AGTR1, AKR7A2, AKR7A3, ARL6IP1, ATP8B1, AUTS2, B4GAT1, BGN, BHLHE40, BIRC5, BPHL, CALML3, CBR3, CBR4,
CBX1, CBX3, CCNB1, CCNF, CD209, CD248, CD320, CDC42EP4, CDCA4, CDH11, CDH17, CDH5, CDK1, CDK2, CDKN1B, CEACAM5, CEP170, CHD1L, CHN1, CHP1, CHP2, CLCA1, CNN3, COL1A2, COL3A1,
COLEC12, COMP, CPA3, CPNE3, CXCL14, DAXX, DCXR, DDAH1, DEGS1, DEK, DHCR24, DHRS11, DLK1, DMBT1, DMD, DNASE1L3, DPYSL3, DSG1, EFNB2, EGLN3, EGR2, EIF4E, ELN, ENPP1, EPHB2,
FABP1, FABP5, FASN, FAT4, FCGBP, FGFR2, FGFR3, FHOD1, FRZB, FSTL1, FTO, GAS1, GGH, GINS2, GJA1, GLUD1, GPA33, GPM6B, GPX2, GRB7, GREM1, HADH, HAT1, HBB, HELLS,
HEPH, HMGB2, HMGB3, HNRNPA3, HNRNPL, HPRT1, HSPA13, ID4, ISYNA1, ITSN1, JAG2, JCHAIN, KIF20A, KRT1, KRT2, KRT5, KRT6B, L1TD1, LAMP5, LAP3, LBR, LGALS4, LPAR1, LPCAT1, LPL,
LYPLA1, MAB21L2, MAP2K6, MARCKS, MARCKSL1, MATN2, MCAM, MCM2, MCM4, MCM5, MCM6, MEP1A, MMP12, MSANTD2, MUC2, MYH11, NANOG, NCAPD3, NEFH, NES, NR2F1, NR3C2, NTRK2, NTS, NUP85,
NUTF2, OAT, OLFM1, OLFM4, PAPSS2, PBLD, PBX3, PCDH9, PCK1, PCOLCE, PDGFD, PDGFRA, PDLIM1, PDZD2, PFKL, PID1, PIP, PLAT, PLK1, PLS3, PNMA1, POLE2, PPP2R5C, PRDX4, PRIM1,
PRKAR2B, PRKDC, PRR11, PSMD10, PTN, PTPRN2, PTPRZ1, RAPGEF5, RASIP1, RBBP4, RBM3, REG1B, REG3A, RGS5, RNASE1, RPS4Y1, RUVBL1, S100A7, S1PR1, SCD, SDC3, SDHD, SEH1L, SELENOP, SERPINF1,
SFN, SFTPC, SIRT3, SKP1, SKP2, SLC16A1, SLC25A15, SLC26A3, SLC5A1, SLC5A6, SLC75A1, SNAI2, SNRNP40, SORD, SOX9, SPARCL1, SPINK5, SPRY2, SRPX, STT3A, SYBU, TFDP1, TFF3, THBS1, TOB1,
TOX3, TRIB2, TRIP13, TSPAN3, TSPAN7, TUBA1A, TUBB2A, TUBB2B, TYRP1, UGT2B15, UGT2B17, UNG, VWF, ZBTB20, ZG16, ZNF160, ZNF652, ZW10
